Set: PF-431396
Species: Homo sapiens
Database: Harmonizome dataset DeepCoverMOA Drug Mechanisms of Action
Link: https://pubchem.ncbi.nlm.nih.gov/compound/11598628
Set type: drug perturbation
Association: gene-small molecule associations by differential expression of gene following small molecule perturbation
Measurement: protein expression by mass spectrometry

High expression (97):
- TP53 (tumor protein p53)
- ATF3 (activating transcription factor 3)
- JUN (Jun proto-oncogene, AP-1 transcription factor subunit)
- F5 (coagulation factor V)
- ZNF503 (zinc finger protein 503)
- JPT1 (Jupiter microtubule associated homolog 1)
- ATAD3B (ATPase family AAA domain containing 3B)
- RIPK4 (receptor interacting serine/threonine kinase 4)
- ENO1 (enolase 1)
- ICAM5 (intercellular adhesion molecule 5)
- PCLO (piccolo presynaptic cytomatrix protein)
- HMGA2 (high mobility group AT-hook 2)
- F2 (coagulation factor II, thrombin)
- DAP (death associated protein)
- HMGB3 (high mobility group box 3)
- HMGN1 (high mobility group nucleosome binding domain 1)
- IMMT (inner membrane mitochondrial protein)
- PRDX2 (peroxiredoxin 2)
- COL17A1 (collagen type XVII alpha 1 chain)
- TNFRSF10D (TNF receptor superfamily member 10d)
- UNC80 (unc-80 subunit of NALCN channel complex)
- GEM (GTP binding protein overexpressed in skeletal muscle)
- HSD17B10 (hydroxysteroid 17-beta dehydrogenase 10)
- CCN1 (cellular communication network factor 1)
- TMUB1 (transmembrane and ubiquitin like domain containing 1)
- SMTN (smoothelin)
- PPM1D (protein phosphatase, Mg2+/Mn2+ dependent 1D)
- NUCKS1 (nuclear casein kinase and cyclin dependent kinase substrate 1)
- CHKB (choline kinase beta)
- PTPRB (protein tyrosine phosphatase receptor type B)
- CD2BP2 (CD2 cytoplasmic tail binding protein 2)
- SMN1 (survival of motor neuron 1, telomeric)
- NOLC1 (nucleolar and coiled-body phosphoprotein 1)
- MGST1 (microsomal glutathione S-transferase 1)
- ITGB8 (integrin subunit beta 8)
- PABPC1 (poly(A) binding protein cytoplasmic 1)
- HNRNPR (heterogeneous nuclear ribonucleoprotein R)
- SEPTIN2 (septin 2)
- EEF2 (eukaryotic translation elongation factor 2)
- RHOB (ras homolog family member B)
- ARPP19 (cAMP regulated phosphoprotein 19)
- CPN1 (carboxypeptidase N subunit 1)
- ANKRD36C (ankyrin repeat domain 36C)
- PLK2 (polo like kinase 2)
- H1-4 (H1.4 linker histone, cluster member)
- CRYM (crystallin mu)
- GPATCH2L (G-patch domain containing 2 like)
- IGFBP3 (insulin like growth factor binding protein 3)
- PER1 (period circadian regulator 1)
- VTN (vitronectin)
- AXL (AXL receptor tyrosine kinase)
- MDH1 (malate dehydrogenase 1)
- METRN (meteorin, glial cell differentiation regulator)
- EGR1 (early growth response 1)
- CCDC158 (coiled-coil domain containing 158)
- DCPH1 (damage control phosphatase 1)
- LIMK2 (LIM domain kinase 2)
- HNRNPC (heterogeneous nuclear ribonucleoprotein C)
- SRSF6 (serine and arginine rich splicing factor 6)
- PTPRD (protein tyrosine phosphatase receptor type D)
- NAP1L1 (nucleosome assembly protein 1 like 1)
- IDH3B (isocitrate dehydrogenase (NAD(+)) 3 non-catalytic subunit beta)
- PEX7 (peroxisomal biogenesis factor 7)
- UBTF (upstream binding transcription factor)
- CCDC91 (coiled-coil domain containing 91)
- LBR (lamin B receptor)
- TIMP3 (TIMP metallopeptidase inhibitor 3)
- FHIT (fragile histidine triad diadenosine triphosphatase)
- JMJD8 (jumonji domain containing 8)
- RAB1B (RAB1B, member RAS oncogene family)
- GLUL (glutamate-ammonia ligase)
- RNASE4 (ribonuclease A family member 4)
- TAGLN (transgelin)
- DDX4 (DEAD-box helicase 4)
- DCTD (dCMP deaminase)
- PTBP1 (polypyrimidine tract binding protein 1)
- GDF15 (growth differentiation factor 15)
- PRMT5 (protein arginine methyltransferase 5)
- LASP1 (LIM and SH3 protein 1)
- ACTB (actin beta)
- DDB1 (damage specific DNA binding protein 1)
- ADCK5 (aarF domain containing kinase 5)
- VTA1 (vesicle trafficking 1)
- ADIRF (adipogenesis regulatory factor)
- ZNF746 (zinc finger protein 746)
- SARNP (SAP domain containing ribonucleoprotein)
- ARSB (arylsulfatase B)
- SUPT4H1 (SPT4 homolog, DSIF elongation factor subunit)
- FN1 (fibronectin 1)
- MT-ND5 (mitochondrially encoded NADH dehydrogenase 5)
- JUNB (JunB proto-oncogene, AP-1 transcription factor subunit)
- CARHSP1 (calcium regulated heat stable protein 1)
- GET3 (guided entry of tail-anchored proteins factor 3, ATPase)
- TOMM7 (translocase of outer mitochondrial membrane 7)
- ACO2 (aconitase 2)
- C1QTNF3 (C1q and TNF related 3)
- EIF4A3 (eukaryotic translation initiation factor 4A3)

Low expression (100):
JARID2 FNIP1 PSRC1 CCDC137 NOP16 HSF2 FYTTD1 HERPUD1 DUSP4 AMD1 CCNA1 PRELID3B ESCO2 TCEANC2 DUSP6 SURF6 SOX4 DDX56 NSA2 CEBPB ZBED2 CCNA2 TNS4 SMAD1 ZNF696
NOP53 RBM23 TGIF1 ZIC2 RBIS UBE2J2 SLX9 ELF3 DERPC PRSS8 PDE4B ZFAND5 ZCCHC9 CHTOP ZBTB8A MCM10 YY1AP1 STK17A CCNF CDC20 CDC25B ARHGAP11A SGO2 ATMIN KIF18B
FAM20C PPRC1 SYTL3 ZNF445 TNFRSF21 OBI1 DEPDC1 HOXB4 N4BP2L2 CBX6 TPGS1 PHLPP1 UTP14A PIAS4 FBXO5 TIGD5 ZNF91 EHF CDC6 C6orf62 ZNRF1 SPATA2L GMNN TTLL4 RPF1
SOX13 APPBP2 CDKN3 RNF115 PHLDA1 TRAIP ZC3H3 FRMD6 CCDC59 POLDIP3 NCKAP5L MAGEF1 FSAF1 TFAP4 KMT5A DUSP5 PCMTD2 DNAJC15 MACIR KIF18A MLPH TMEM200A RFWD3 ANKEF1 ZNF770
